Gene list: GSE168797 2 V 6 CANNABIDIOL HUMAN
Species: Homo sapiens
Database: Enrichr library RummaGEO DrugPerturbations 2025
Study: GSE168797
Set type: genes differentially expressed after treatment with a drug or compound
Resource: https://rummageo.com/

Up-regulated or higher (43):
- MGST1 (microsomal glutathione S-transferase 1)
- LPIN1 (lipin 1)
- CTSD (cathepsin D)
- VIPR1 (vasoactive intestinal peptide receptor 1)
- CLMN (calmin)
- ABCA1 (ATP binding cassette subfamily A member 1)
- ABCG2 (ATP binding cassette subfamily G member 2 (JR blood group))
- NDRG4 (NDRG family member 4)
- SLC3A2 (solute carrier family 3 member 2)
- ACADVL (acyl-CoA dehydrogenase very long chain)
- NTN4 (netrin 4)
- SDCBP (syndecan binding protein)
- TUBA1A (tubulin alpha 1a)
- TDP2 (tyrosyl-DNA phosphodiesterase 2)
- ASAH1 (N-acylsphingosine amidohydrolase 1)
- ABCG1 (ATP binding cassette subfamily G member 1)
- GPRC5C (G protein-coupled receptor class C group 5 member C)
- EXT1 (exostosin glycosyltransferase 1)
- ECH1 (enoyl-CoA hydratase 1)
- WBP2 (WW domain binding protein 2)
- CTSS (cathepsin S)
- CRISPLD2 (cysteine rich secretory protein LCCL domain containing 2)
- PLIN2 (perilipin 2)
- SREBF1 (sterol regulatory element binding transcription factor 1)
- HKDC1 (hexokinase domain containing 1)
- IFI16 (interferon gamma inducible protein 16)
- SPOCD1 (SPOC domain containing 1)
- ABHD3 (abhydrolase domain containing 3, phospholipase)
- IDH1 (isocitrate dehydrogenase (NADP(+)) 1)
- GCNT3 (glucosaminyl (N-acetyl) transferase 3, mucin type)
- ALDH3A1 (aldehyde dehydrogenase 3 family member A1)
- ALDH1A3 (aldehyde dehydrogenase 1 family member A3)
- ALDH2 (aldehyde dehydrogenase 2 family member)
- LPCAT3 (lysophosphatidylcholine acyltransferase 3)
- CTSL (cathepsin L)
- CA12 (carbonic anhydrase 12)
- AKR1C1 (aldo-keto reductase family 1 member C1)
- TMEM156 (transmembrane protein 156)
- PTGR1 (prostaglandin reductase 1)
- CYP1B1 (cytochrome P450 family 1 subfamily B member 1)
- HEXA (hexosaminidase subunit alpha)
- AKR1C2 (aldo-keto reductase family 1 member C2)
- SCD (stearoyl-CoA desaturase)

Down-regulated or lower (30):
OR10A3 GPRIN3 WWC1 PLEKHG3 TAGLN JAG1 TRIM63 WEE2 RFPL3 PDE8A ENAM ARHGAP23 PRICKLE2 RIPK4 AMOTL2 AARD TM4SF1 NHS PRDM1 NEDD9 CXCL13 PDLIM5 IL11 BDNF CD274
FST GPR142 ZBTB38 SMAD2 FSTL4
